Organism: Homo sapiens
Source: Enrichr library HDSigDB Human 2021
Set type: gene signatures collected for Huntington's disease research
Resource: https://www.hdinhd.org/

Genes (1418):
GADD45A, FRMD5, SAA3P, FAM47E-STBD1, RASIP1, SOX13, IGF2BP2, FAXC, CLDN10, GMDS, CETN4P, RASA4, MPPED2, SMIM3, SOX9, CMAHP, NAPEPLD, ZFHX3, RENBP, IL11RA, EDN1, SHF, B3GNT5, KRT86, KRT18,
CHRNA4, CCDC125, GIMAP5, PADI4, GJC1, KRT39, NEK6, GLI1, ICA1, KLK15, SLC39A14, AQP7, APOC4, S100A3, FBLIM1, BEGAIN, LRRC32, STEAP4, HMGCS2, INHBB, SLIT3, STRA6, SPSB4, STAC, TAGLN,
VAT1L, PPP4R4, CCDC102A, SERPINA9, APOL1, SDHA, ADGRL4, KRT27, MDK, PSPN, ABAT, LPAR6, PCP4, ASRGL1, FAH, LARS2, IFT81, ABCB6, GBP7, CRAT, PXDC1, CYP2D7, MLANA, PLPPR2, CD300LF,
ST6GAL1, TCHHL1, NRCAM, CHPT1, GUCY2C, KLHL23, ST3GAL4, DMPK, ASCL4, HSPG2, KRT19, MAGI2, LYPD6, KRTAP15-1, GLRB, PPP1R16B, MCAM, PTP4A1, KCNG2, NTRK3, PCBP3, ITPR1, SLC25A1, HOXD3, TMC5,
PRTG, GAS2, CLDN8, AOC3, TRAPPC6B, VHL, HOXB8, NPR2, CDK15, STYK1, TET1, PODXL2, PRR9, CES1, GFRA1, DCLK2, TMEM121, CAPNS1, FAM167B, ZNF281, PDLIM7, TTLL7, COX4I2, TMEM221, PRDM5,
ARTN, ANKK1, ATRAID, ENHO, BTLA, CGNL1, TCFL5, ANK2, HSD17B2, LIPE, TCEA2, HMGB3, CD200, RFK, SH2D1B, SEMA7A, DPYSL4, PTPRVP, LAP3, ACCS, CYP3A43, DOCK4, ST6GALNAC4, OSGIN1, MEG3,
SCD, CD93, PALM2AKAP2, HUNK, CCDC71L, HHIP, PTH1R, PHYHD1, PROCR, ACADS, RNF19B, FAIM2, MSX1, DUSP10, IRX4, FOXP1, CHSY1, GRB14, CAPN8, AMTN, SAMD14, PM20D1, TDRD9, NOTUM, CHST11,
KIF26B, PXN, CTSB, C4B_2, COL11A1, KIF5A, FGF10, NOXO1, DTX3, METTL27, NRXN2, RUNX2, SLC25A10, SIGLEC16, WIF1, CDK17, SYT6, KCTD7, MGP, PYROXD2, CASKIN1, FGFRL1, RCBTB2, CAMK2N2, FZD5,
EPHX2, CBX6, SGMS1-AS1, HOXC13, LAMC3, SLC24A5, CD79A, HOXB6, APOD, KCNK1, MMP14, GADD45G, CDK18, PDLIM4, CD300LD, ZNF704, HADHB, RAB11FIP5, PARVB, HTR1D, GGT3P, SLC8A2, BLCAP, THEM4, TYR,
FREM1, NT5E, NRP1, ATP12A, FGL2, ROR2, GIMAP7, CYP1B1, UNC5A, GP5, BLK, MYH10, CYP3A5, CPNE4, DUSP3, AMY2B, KCNH1, SCN2B, RILPL2, RAB34, TSPYL1, MME, MCFD2, ARID3A, CD24,
HAPLN3, KRT25, MSX2, ST3GAL3, ENPP4, SLC9A8, DOLK, MAGI3, DMWD, RTL8C, FBLN5, KRT72, SAA2, FHL2, SPECC1L, ADGRF5, ADAMTS18, FADS1, SLC25A33, SEMA3E, SLC4A7, PHC1, CHN1, SPATA13, BCL6B,
HMCN1, TSPAN7, KANK4, TEAD2, CDH11, C5, NFIL3, STK36, DLX2, MAP4K1, GRB10, CDC42EP2, GPX2, NRIP2, ROCK2, RPS6KC1, INSIG1, ADAMTS15, SCUBE3, B4GALT6, DIRAS2, ILDR1, NKD1, SPAAR, TBX15,
KLHL29, DNAI1, ZCCHC12, CCDC157, DAPK2, NCKAP5L, ELFN1, TMEM47, FADS2, GBP4, TSPAN12, TMTC1, LEF1, TLCD3B, ZNF768, ARHGAP31, PRSS35, GIMAP4, RGL1, GOLM2, MEX3B, SNX24, IFNAR2, BACH2, MTCL1,
NBEA, B3GALT2, DAAM2, FAM20A, RNASE12, SEMA6A, TMEM98, KCNQ1, KIRREL1, TSHR, MTMR7, LRRN1, TXNRD2, BAG3, TGFB1I1, CLDN22, SLC7A8, MSLNL, SPRED3, CYRIA, CACFD1, PCDH19, TMEM86A, CHI3L1, TBCEL,
DCC, GUCD1, PDE9A, TRPC3, NR1H3, WASF1, TRPM1, PTPRK, RERG, MS4A1, COPZ2, FKBP1C, SCARF1, SGIP1, RBM18, STEAP1, AGER, ALAS2, NXPE2, ACOT1, TBX6, MMRN2, NT5DC3, CKB, KRTAP8-1,
FYN, TMEFF1, PFN2, OGFR, SLC7A10, SLC27A1, WNT5B, KRT71, TMEM9, IRX1, LYPLAL1, APOL4, SLC30A3, LRRC75B, PTPRU, CLDN12, IAH1, ADCY4, PIK3C2B, PRKD1, NUDT10, ZNF184, GNB5, VSTM4, SYT4,
OLR1, GPRC5B, PMM1, SIK3, GRIK3, GPRC5A, SLC6A15, RBP4, DNAJC7, KCTD14, TNMD, FMNL2, TNNT1, PLEKHD1, FGG, GALNT14, TMEM216, ZFAND5, ASTN2, CD79B, TMEM119, RFTN1, CNTLN, COL4A1, UPB1,
AQP7P3, GCHFR, GDPD5, CHAC1, TTYH3, ITPK1, ST6GALNAC5, COA5, MMP11, HCAR1, UBE2H, ATP6V1B1, ATP6V0D2, MMP20, CYBRD1, HIBADH, CYP26A1, ZNF697, GPIHBP1, LCN2, NLGN2, ASPA, PODXL, BFAR, CD22,
CCDC68, BMPER, ATF4, EVL, TPD52L1, ZYX, XK, APOL2, RGS16, SOX18, KITLG, ZNF503, CHST14, KRT83, PSORS1C2, FMNL3, LBH, CNTFR, GPR4, TCF7L2, TFCP2L1, TMEM268, FZD7, COQ5, CXCR4,
PINLYP, SLIT1, ANPEP, TBX4, HEBP1, MGAT4A, DGAT1, QTRT1, EVA1B, ADGB, GXYLT2, GNG11, GRIA3, PLAUR, PEG10, SLC49A4, KIF7, C4B, C2CD2L, BHLHE41, LIMD2, LASP1, ELF3, ECI2, GJB6,
TIRAP, HEYL, ISOC2, MAP3K15, S100A1, IL3RA, DNAJC18, BTN1A1, OSBPL10, EGFLAM, GIMAP6, CLIC4, TLN2, CEP19, SAMD4A, PPP1R3B, ARL8A, SDHB, GGT1, ARL2BP, MYL9, CDC42EP3, CTSZ, ALCAM, CP,
CHIC1, PAX3, ITPRID1, BAG2, PRSS53, MYOD1, TDRP, SGPP2, AIRN, BGN, SEPTIN4, FAM222A, JMJD6, PADI3, SMAD7, KCP, FUT4, WDR86, BEAN1, DNAJC12, SPRR1B, TENM3, PRKCQ, PRR16, ATOH7,
ADAM12, METRN, ELOVL3, THSD1, SARDH, RBMS3, DLX4, SGCD, SIRAL2, ICOSLG, KRT33A, HOXD8, RTL8A, SLC1A5, DUSP2, SELP, RND2, LTF, PI15, IGF2R, C4A, GGTLC2, CPLANE1, MECOM, CCDC136,
EDNRA, INCA1, DNAJA1, ABCD1, RHOBTB3, AGT, SOX10, MYO1B, TBX2, TINAGL1, CFD, WNK4, HIBCH, SPIRE1, EMID1, KCNAB1, TGM6, PYGB, APIP, COX6B2, PMEL, IFITM3, CD40, KIF21B, CFAP184,
RAPGEF3, SCCPDH, SSTR3, SAA1, MFSD6L, MSANTD1, ALX3, RAB36, PHYH, SNAP91, GPRC5D, GASK1B, ROBO3, HOXC9, ARHGEF17, MAGED1, NEU1, ISCA1, CHCHD7, SLCO5A1, FRZB, RBM15, GUCY1B1, GKN3P, USP11,
FOXC1, EFHD1, SYT7, GSTZ1, MEOX2, DEGS2, EIF1B, RNF157, PCCA, PCDH12, WFS1, CA4, FABP4, OPN3, LAMB1, SLC6A13, POU2AF1, ZCCHC18, TMEM178A, GJB2, GABRE, CD19, TMEM88, TM4SF1, CLDN15,
HEY1, ARHGEF2, RAB17, UNC80, DNAJB13, FAM117B, KRTAP3-3, NUDT11, GLB1L2, GULP1, DOK5, SNN, LRAT, P3H1, KRT85, PDGFRB, SLC7A11, INPP1, DBI, KIF1B, DCT, CTSD, NNMT, CLDN24, FBXO21,
LPCAT4, NOTCH4, CCM2, GPR176, PDZRN3, WNT5A, ATOH8, NUDT16, PLA2G7, ZFP37, HS6ST2, TSPAN11, CLDN14, ROBO4, OSCP1, PHACTR1, SCLY, SRXN1, KRT35, CRHR1, TECTA, CLSTN2, FHOD3, ACSM3, ENTPD3,
GNG13, UBE2J2, ARHGEF25, C1QTNF12, SULF2, P2RX7, MYH13, GALC, KLB, ACTG2, CASD1, MCCC2, LRMDA, ANKS4B, CNTN2, DGKD, COL13A1, ACTA2, SERPINE2, MARCKS, HOXD4, CHODL, POLN, RASL11A, CRYM,
ST6GALNAC6, ACO1, KRT36, FAM47E, PLA2G4E, UNC5B, CTH, ACAA1, SOD1, UCP3, SPA17, PXDN, TRIO, SUGCT, RAVER2, SGK2, ZP2, GIMAP8, GOLM1, CABP1, REEP6, QSOX1, GOLGA7B, S1PR3, PITPNC1,
ADAP1, JAM3, KAT2B, ESAM, FGF21, IDNK, TSPAN18, GPR156, SMARCA1, TUBB3, MPZL1, TCF7L1, TMEM150A, TMEM135, PAQR6, S1PR1, KDR, IFITM2, TRAF1, RHPN2P1, MBOAT4, CTSE, DTNBP1, GGTLC1, FADS3,
AK7, CAMK2N1, TAGLN3, NLK, RAP1GAP2, NXPE3, IGSF10, AMY1B, KRT81, RASL11B, KCNC4, LTBP2, TULP1, MARCKSL1, TMEM252, MAT2A, SOX17, MOB3C, AZIN2, CPEB1, PNPLA2, BHLHE40, AGPAT1, STC1, LINGO1,
ENTPD6, TCF4, ZCCHC24, RNF182, DHRS11, TCF15, BMP6, PECAM1, ZBED5, DAPK1, H2AC4, LRRC4, ZNF462, CLEC12B, NTN1, ACAT1, BASP1, PSEN2, CTPS2, NPY, RASA4B, SVIP, PEAR1, TTYH2, ALX4,
HECW2, TIE1, PRRT1, NRXN3, AADACL4, P2RY2, FABP7, KRTAP17-1, CA2, GATM, TCEAL3, PIP5K1B, SH3BP5, TMPRSS7, ABCA1, CELF2, TWIST2, ROM1, RASGRF2, FAM13A, MORN4, MOGAT1, PPP2R1B, IGF2, AQP5,
MERTK, RNF114, NRP2, BEND5, SEZ6L, TAFA5, IER3, PLVAP, PADI1, TMEM53, SERINC5, B3GLCT, ODC1, C4BPA, DECR1, SMYD2, NDRG1, TSPAN1, SNX30, KIT, ID3, SPAG4, F12, ANGPTL4, CXXC5,
RPL39L, FOXS1, KLHDC7A, TM7SF3, SEPTIN11, CRISP3, TMEM278, AIFM2, BHLHA9, SMPDL3B, PKP2, ERLEC1, EML1, NEIL2, TMEM202, MLKL, CALD1, ELK3, KLHL22, RNF183, CDH5, RFLNB, STOX1, SCARB1, OTOP2,
CDH6, TBX1, FBXL2, UACA, RAB3IP, TCEAL5, GPR137B, TIAM2, MYO5C, UPP1, SRGN, PCBP4, PRKAR2B, ARID5A, SLC35A1, PLA2G2E, SERPINA10, SFXN1, CDKN2A, TYRP1, GRIP2, KIF26A, DHCR24, GNS, ICA1L,
SMOC1, ADIG, RPTN, FLT1, FZD3, SPATA45, STAC2, SLC5A3, OTOA, ADM, FLI1, CCNJL, RAB12, TSBP1, RTL8B, LPGAT1, DNAI2, ZNF566, GGT2P, ITGA5, TSPAN13, ZNF334, RBP7, PROM1, RASSF3,
HRCT1, FARP1, MSANTD3-TMEFF1, PFKFB1, ALDH7A1, PANK3, CCDC69, ENPP1, MAP7D3, EBF4, NME5, SLC5A5, RGL3, CD1D, TMPRSS11E, IQCK, ADORA2A, CXCL12, OPTN, IMPDH1, EIF4EBP1, REPIN1, MYCN, KLF15, CLSTN3,
PLA2G12A, SERINC2, SLC45A3, CALHM5, MIGA1, ARHGEF15, IDH1, TMEM176B, EGFL7, MICAL3, FNDC5, TSPYL6, KRT74, KRT75, FOXJ1, VILL, PSTPIP1, BAIAP3, NXPE4, KANK2, SEMA3G, STBD1, AQP11, LEPR, LRRC20,
ZNF618, WIPI1, KRT84, VTCN1, H2AC8, BCAS1, F5, PTHLH, APOBEC1, ZNF333, SELENBP1, PDE3B, FKBP1A, ALDH1L1, KCTD6, PEX5L, ACOT4, TBC1D30, VSIG8, GRIA2, ADIPOQ, ABLIM2, GNMT, FGF1, PGP,
PRDX3, SIGLEC11, CADM4, NOVA2, GARNL3, CLIC6, TTPA, CACNA2D4, XCR1, MPI, BMP2, GGTLC3, CNGA4, PENK, PLEKHS1, DLG4, SAT2, EPAS1, C6, CXCL10, ZNF136, PMEPA1, ADAMTS3, USHBP1, SLC43A2,
DIXDC1, CITED1, ITGA8, LINC02210-CRHR1, PTGDS, SPARCL1, LRRC15, RNASET2, VAX2, SIGLEC10, NRXN1, SUN2, DRAXIN, FZD1, CMTM7, RFLNA, RBP1, ST8SIA6, FRAS1, SPRR1A, ENPP2, DBNDD2, PRR5, GIMAP1, TMED4,
COL28A1, RHPN2, BMX, GPRC5C, DEFB135, MEOX1, PEX5, NEK5, FTL, PITPNM1, KALRN, GLA, PIANP, MAPRE3, CLDN5, MLLT11, SEMA6B, ACTR6, PRKCE, CLIP3, PCSK5, CFAP36, RBPMS2, ZSCAN21, HSF4,
MORC4, LRRFIP1, ARHGDIG, APBB2, SPIC, DMD, AQP7B, TBXA2R, NUP210, CPN2, EPS8, TNNI1, COL15A1, SLC40A1, EMCN, CDKN1C, CAPN13, SMAD3, LDLRAD3, SUSD4, RNF180, KRT8, SPRY4, PRKAR1A, STC2,
CYB5R2, PEMT, SLIT2, RAB13, IFITM1, CTXND1, APOL3, TCP11L2, RNF144A, GPAT4, FADS6, VEGFC, RHOB, CRYBA4, SHISA2, CES1P1, CHRNG, KLHL2, FABP9, CFAP410, MFAP4, ARMCX2, MITF, TRIM40, SDC2,
MYL6B, TTC7B, ELF5, CCPG1, TMEM204, COL4A2, HID1, IGFBP7, MSRB3, KASH5, CHN2, RETN, PTPRB, PHLDA2, GKAP1, GLI2, TSPAN33, SYDE1, ADAMTS9, TFB2M, ZFTA, GCLM, EXOC6, KCNMB4, KRT73,
CCN2, FZD2, ARSG, EID2, PPIC, GALK1, AMY1A, RSPO4, FERMT2, APLP2, NMNAT2, SUSD5, PRAG1, ARL3, SRPX, RHOC, CREB5, HOXD9, PDHB, IFT57, ACOT2, APLNR, COCH, MGST1, SACK1A,
ZNF275, WFDC2, SNHG11, SHANK3, ITGA1, ITGA7, GPM6A, SLC25A37, OXNAD1, DMXL2, EHD3, ORAI3, PRKCA, CTXN1, SAMD7, MUC13, RUNX1, DLEU7, PLIN2, PALM3, CMAS, THA1P, RTKN2, CPLX2, COL8A2,
ACVR1C, AREG, GFY, CYP2D6, MYCT1, CACNG4, CPT2, PTCH2, KRT40, HAVCR1, IGFBP4, CPXM1, KLC2, TCHH, COL5A3, HES2, NES, ARL5C, NEDD9, VNN1, JAZF1, CD83, KCNF1, TPH1, SPCS3,
SHFL, PLEKHH2, DLL4, DNAJC28, APOLD1, KCNK3, HADH, SLPI, LGR5, AQP1, MATN2, DTD2, ARHGAP19, ENGASE, PDIA5, FBXO17, KLK10, TAMALIN, ALOX15B, SLC45A2, DCHS1, CDC14A, NCAM1, SLC30A1, EXOC3L4,
MATN4, TMEM198, ATP13A4, SLC9A2, MLPH, STEAP1B, ATP1A2, CD99L2, MMP16, HOATZ, SRGAP3, SLC12A8, PATZ1, PSPH, SOX5, KCNK2, BCAS3, RHOQ, BRINP2, KRT28, RET, ADAMTS10, DLX1, TSPAN3, SV2B,
TMX4, CFI, BAMBI, APAF1, TGFB3, GSTM4, RASSF2, EYA2, SCX, TF, CD164L2, USP2, NOS3, VSIG2, CRISP2, UNC119, GFRA3, MSI1, RASGRP2, SORBS2, CAPNS2, ME2, CACNA1G, KRT26, CAPN12,
USP35, SMAD6, PROCA1, DBT, CTSF, NPC2, FSCN1, DSC2, MAPK12, DENND3, COL9A3, SCUBE1, AMY2A, PRR5L, SLC44A3, DCLK3, CLDN17, FGF5, MKX, SLAIN1, PRSS12, AK5, NPPC, KLK14, CSDC2,
KCNE4, SYTL2, PPA2, RCN2, LTBP3, HPN, GPNMB, CAPN2, ENG, TRPS1, DCSTAMP, AMY1C, WDPCP, ALPL, SNCAIP, OGDHL, PGPEP1, BCL2L11, NID2, LHX2, TMEM229B, LPL, ZCCHC3, CACNA1I, FBP1,
PBLD, PCK1, FAM110D, RGS3, SCARF2, ATF5, SHISA9, OSBP2, ALKBH3, TMEM179, CNN1, MXRA8, ANGPT1, MICAL1, CD300LG, KCNC2, CACNA2D3, TMEM176A, SYP, CRHBP, BCKDHA, SLC6A17, TUBB6, RSPO1, NFATC4,
PLA2G4B, MARK1, EPHB1, ICAM2, WDFY1, WNT11, PSD2, NUDT4, PDE2A, SETBP1, LY6G6D, PIWIL2, JMJD7-PLA2G4B, SNAI3, TMEM273, ADAMTS20, MGAT3, EYA1

Gene list: Down-regulated Genes In Skin Of HD Q175 Mice PMID26900923
Study: PMID:26900923
